Organism: Homo sapiens
Source: Enrichr library LINCS L1000 Chem Pert
Set type: genes differentially expressed after treatment with a drug or compound
Resource: https://clue.io/

Up-regulated or higher (69):
- RASGRF1 (Ras protein specific guanine nucleotide releasing factor 1)
- COPZ2 (coat protein complex I subunit zeta 2)
- APOE (apolipoprotein E)
- HDGFL3 (HDGF like 3)
- SMYD3 (SET and MYND domain containing 3)
- RRN3 (RNA polymerase I transcription factor RRN3)
- ABCB6 (ATP binding cassette subfamily B member 6 (LAN blood group))
- ATG13 (autophagy related 13)
- BTBD2 (BTB domain containing 2)
- ABI2 (abl interactor 2)
- PLPBP (pyridoxal phosphate binding protein)
- ARID5B (AT-rich interaction domain 5B)
- TIPARP (TCDD inducible poly(ADP-ribose) polymerase)
- NOL3 (nucleolar protein 3)
- AMDHD2 (amidohydrolase domain containing 2)
- PKLR (pyruvate kinase L/R)
- GBE1 (1,4-alpha-glucan branching enzyme 1)
- CACNG5 (calcium voltage-gated channel auxiliary subunit gamma 5)
- ADH5 (alcohol dehydrogenase 5 (class III), chi polypeptide)
- ZNF586 (zinc finger protein 586)
- CCDC59 (coiled-coil domain containing 59)
- DPH2 (diphthamide biosynthesis 2)
- REEP4 (receptor accessory protein 4)
- TRIM13 (tripartite motif containing 13)
- NUDT9 (nudix hydrolase 9)
- BBS4 (Bardet-Biedl syndrome 4)
- SLC5A6 (solute carrier family 5 member 6)
- ZXDB (zinc finger X-linked duplicated B)
- RNH1 (ribonuclease/angiogenin inhibitor 1)
- CEP170 (centrosomal protein 170)
- LGI1 (leucine rich glioma inactivated 1)
- GTF2H2B (general transcription factor IIH subunit 2B (pseudogene))
- TP53BP1 (tumor protein p53 binding protein 1)
- EIF5B (eukaryotic translation initiation factor 5B)
- LAP3 (leucine aminopeptidase 3)
- BCL6 (BCL6 transcription repressor)
- CCR9 (C-C motif chemokine receptor 9)
- GLP2R (glucagon like peptide 2 receptor)
- NPEPL1 (aminopeptidase like 1)
- CSF2RA (colony stimulating factor 2 receptor subunit alpha)
- RREB1 (ras responsive element binding protein 1)
- IMPG1 (interphotoreceptor matrix proteoglycan 1)
- WSB2 (WD repeat and SOCS box containing 2)
- DTL (denticleless E3 ubiquitin protein ligase adapter)
- AURKA (aurora kinase A)
- CCDC144A (coiled-coil domain containing 144A)
- C11orf71 (chromosome 11 open reading frame 71)
- ANXA11 (annexin A11)
- DYRK1B (dual specificity tyrosine phosphorylation regulated kinase 1B)
- KCNQ1 (potassium voltage-gated channel subfamily Q member 1)
- NPHP4 (nephrocystin 4)
- FRZB (frizzled related protein)
- CEP57 (centrosomal protein 57)
- RPA1 (replication protein A1)
- PRCP (prolylcarboxypeptidase)
- CYTH1 (cytohesin 1)
- ATP6V1F (ATPase H+ transporting V1 subunit F)
- RGS5 (regulator of G protein signaling 5)
- ARFIP1 (ARF interacting protein 1)
- PLS1 (plastin 1)
- CREBBP (CREB binding lysine acetyltransferase)
- BUB1 (BUB1 mitotic checkpoint serine/threonine kinase)
- CASP1 (caspase 1)
- PIP4K2C (phosphatidylinositol-5-phosphate 4-kinase type 2 gamma)
- CRISP1 (cysteine rich secretory protein 1)
- EDA2R (ectodysplasin A2 receptor)
- SLC27A3 (solute carrier family 27 member 3)
- ATP6V1E1 (ATPase H+ transporting V1 subunit E1)
- ZWINT (ZW10 interacting kinetochore protein)

Down-regulated or lower (69):
- CALY (calcyon neuron specific vesicular protein)
- COCH (cochlin)
- XBP1 (X-box binding protein 1)
- CD3E (CD3 epsilon subunit of T-cell receptor complex)
- OPRM1 (opioid receptor mu 1)
- AAK1 (AP2 associated kinase 1)
- TGFB2 (transforming growth factor beta 2)
- CCL5 (C-C motif chemokine ligand 5)
- CLCN4 (Cl-/H+ antiporter 4)
- LILRA6 (leukocyte immunoglobulin like receptor A6)
- ATP5F1D (ATP synthase F1 subunit delta)
- ATP2C1 (ATPase secretory pathway Ca2+ transporting 1)
- CACNA1I (calcium voltage-gated channel subunit alpha1 I)
- CAT (catalase)
- ADGRB1 (adhesion G protein-coupled receptor B1)
- EIF4B (eukaryotic translation initiation factor 4B)
- PTPN13 (protein tyrosine phosphatase non-receptor type 13)
- PPIC (peptidylprolyl isomerase C)
- RADX (RPA1 related single stranded DNA binding protein, X-linked)
- MTMR8 (myotubularin related protein 8)
- PPID (peptidylprolyl isomerase D)
- F3 (coagulation factor III, tissue factor)
- TANC2 (tetratricopeptide repeat, ankyrin repeat and coiled-coil containing 2)
- MELK (maternal embryonic leucine zipper kinase)
- HTR5A (5-hydroxytryptamine receptor 5A)
- TAX1BP3 (Tax1 binding protein 3)
- ABCA5 (ATP binding cassette subfamily A member 5)
- ABCA6 (ATP binding cassette subfamily A member 6)
- GRM4 (glutamate metabotropic receptor 4)
- MVB12B (multivesicular body subunit 12B)
- SH3BP5 (SH3 domain binding protein 5)
- JMJD7 (jumonji domain containing 7)
- PRPF18 (pre-mRNA processing factor 18)
- LLPH (LLP homolog, long-term synaptic facilitation factor)
- SOX11 (SRY-box transcription factor 11)
- TMT1A (thiol methyltransferase 1A)
- IARS2 (isoleucyl-tRNA synthetase 2, mitochondrial)
- NOS3 (nitric oxide synthase 3)
- SLC26A1 (solute carrier family 26 member 1)
- PLEKHH3 (pleckstrin homology, MyTH4 and FERM domain containing H3)
- ZFAND5 (zinc finger AN1-type containing 5)
- APOA1 (apolipoprotein A1)
- CDKN2D (cyclin dependent kinase inhibitor 2D)
- IQCH (IQ motif containing H)
- RREB1 (ras responsive element binding protein 1)
- PRL (prolactin)
- CXCL9 (C-X-C motif chemokine ligand 9)
- KRT31 (keratin 31)
- EFR3B (EFR3 homolog B)
- APOC1 (apolipoprotein C1)
- LAMB4 (laminin subunit beta 4)
- PPIB (peptidylprolyl isomerase B)
- CA14 (carbonic anhydrase 14)
- AKT1 (AKT serine/threonine kinase 1)
- GZMK (granzyme K)
- C2orf68 (chromosome 2 open reading frame 68)
- CARMIL1 (capping protein regulator and myosin 1 linker 1)
- PRSS23 (serine protease 23)
- ULK2 (unc-51 like autophagy activating kinase 2)
- DNTTIP2 (deoxynucleotidyltransferase terminal interacting protein 2)
- C6orf62 (chromosome 6 open reading frame 62)
- PROS1 (protein S)
- NPR2 (natriuretic peptide receptor 2)
- HSPG2 (heparan sulfate proteoglycan 2)
- SYK (spleen associated tyrosine kinase)
- EHMT1 (euchromatic histone lysine methyltransferase 1)
- CDV3 (CDV3 homolog)
- ETAA1 (ETAA1 activator of ATR kinase)
- BAHD1 (bromo adjacent homology domain containing 1)

Gene list: CPC005 A549 24H-hydrocortisone hemisuccinate-10.0
